Gene list: Toxicant Results Life-Long Offspring GSE136417 1
Species: Mus musculus
Database: Enrichr library RNAseq Automatic GEO Signatures Mouse
Study: GSE136417
Set type: genes differentially expressed between conditions of a GEO RNA-seq study

Up-regulated or higher (250):
Abhd8, Adamts2, Akr1b7, Akr1c18, Alas2, Amn, Ankrd9, Anln, Arhgap11a, Armcx4, Asf1b, Asns, Aunip, Aurka, Aurkb, BC030867, Bex1, Bex3, Bex4, Brca1, Brme1, Bub1b, C1qtnf6, Ca2, Calml4,
Cbx6, Ccdc80, Ccna2, Ccnb1, Ccnb2, Ccne1, Ccr3, Cd209f, Cd209g, Cd248, Cd63, Cdc20, Cdc25a, Cdc45, Cdc6, Cdca2, Cdca3, Cdca5, Cdca7l, Cdca8, Cdk1, Cdkn1c, Cdkn2c, Cdkn3, Cdt1,
Cenpf, Cenpn, Cenps, Cfap20dc, Chaf1a, Chtf18, Ckap2, Ckap2l, Cks2, Col1a1, Col1a2, Col4a1, Col4a2, Col4a3, Col5a2, Dctpp1, Depdc1b, Diaph3, Dlgap5, Dsn1, Dst, Dusp14, Dynlt1f, E2f2, Efcab11,
Eln, Epdr1, Epop, Ercc6l, Esco2, Espl1, Fabp4, Fancd2, Fbn1, Fen1, Ffar4, Fignl1, Fkbp10, Fmo5, Foxm1, Frrs1, Gins2, Gpc3, Gpx7, Grb10, Gtse1, Gypa, H2ac10, H2ac11, H2ac12,
H2ac13, H2ac15, H2ac22, H2ac4, H2ac7, H2ac8, H2ax, H2bc11, H2bc12, H2bc13, H2bc14, H2bc15, H2bc18, H2bc24, H2bc7, H2bc9, H3c1, H3c11, H3c15, H3c2, H3c3, H3c4, H3c8, H4c11, H4c12,
Haspin, Hba-a2, Hbb-bs, Hbb-bt, Heyl, HIST1H2AP, Hpdl, Hsd3b1, Igf2bp3, Incenp, Iqgap3, Itm2a, Jpt1, Kdg4, Kif18b, Kif20a, Kif22, Kif4, Kifc1, Kmt5a, Knstrn, Kntc1, Lama2, Lamc1, Lig1,
Loxl2, Lpl, Lrr1, Lysmd2, Map2k3, Mapre2, Mcm2, Mcm3, Mcm4, Mcm5, Mcm6, Mcm7, Melk, Mep1a, Misp3, Mmd2, Mmp2, Msantd3, Msh6, Myo1c, Nbdy, Ncaph, Ndc1, Nek2, Neurl1b,
Nid1, Parpbp, Pbk, Pck2, Pdxk, Pgp, Pkmyt1, Plagl1, Plek2, Plk1, Pls1, Pnliprp1, Poc1a, Pole, Postn, Ppic, Ppil1, Prc1, Psat1, Ptk7, Pxdn, Pygb, Racgap1, Radx, Rangap1,
Ripk4, Rrm2, Sack1d, Sae1, Saxo6, Scd2, Sdk1, Selenoh, Sgcz, Shisa8, Ska1, Skp2, Slc25a4, Slc2a1, Slc39a5, Slc4a1, Snca, Snrnp25, Spag5, Sparc, Spc25, Spink1, Stil, Stmn1, Tacc3,
Tagln2, Tceal5, Tceal8, Tceal9, Tcf19, Tff3, Timm50, Tpmt, Tpx2, Traip, Trim10, Trip13, Troap, Tspan6, Tspan7, Ttk, Ttc39a, Tubb6, Ube2c, Uhrf1, Usp39, Vill, Ybx3, Zfp334, Zwilch

Down-regulated or lower (250):
4930431P19Rik, 4930512M02Rik, 4930523C07Rik, 4930578G10Rik, 5730522E02Rik, 9930111J21Rik2, A1bg, A930011G23Rik, Acp3, Acvr1c, Adamts6, Adgrg2, Adra1a, AF366264, Alpk1, Amn1, Ar, Arhgap6, Arrdc4, Atg16l1, B3gat2, Baz2b, BC005561, BC035947, Bmp6,
Bnip5, Brwd1, Btbd8, C920009B18Rik, Cacna1d, Cadps2, Camk1d, Catsper2, Catsper3, Catspere2, Cblb, Cbx7, Ccdc171, Ccnl1, Cd46, Cd74, Cep120, Ces1f, Chrm3, Chst9, Clk1, Corin, Cpeb1, Crybg2, Ctcfl,
Cxcl11, Cxcl14, Cyp2a4, Cyp2b13, Cyp2c38, Cyp2c67, Cyp3a41a, Dcaf6, Dhrs7l, Disp2, Dixdc1, Dmrta1, Dtx1, Edaradd, Eml5, Eml6, Emp2, Emsy, Enpp1, Exd1, Fam13a, Fbxl20, Fbxo32, Fem1al, Foxp2,
Fus, Gabrb3, Galnt15, Gask1a, Gdf6, Gm10521, Gm13081, Gm15433, Gm15779, Gm15793, Gm15982, Gm17131, GM17555, Gm20257, Gm20696, GM21833, Gm37102, Gm38164, Gm42642, Gm43540, Gm43626, Gm43664, Gm43960, Gm45038, Gm5313,
Gm6480, Gm7609, Gm7638, GM9864, Gm9978, Gpcpd1, Gprin3, Grid1, H2-Aa, H2-Ab1, H2-Eb1, H2-Q4, H2-T10, H2ab3, Hamp, Herc3, Hhipl2, Hykk, Ifit1bl2, Il5ra, Impg2, Ino80, Irx1, Jade1, Kcnj13,
Klf10, Kmt5b, Ktn1, Lilrb4a, Lilrb4b, Lrit2, Luc7l2, Map3k15, Mapk4, Mcc, Metap1d, Miso1, Mmp12, Mug7-ps, Mup-ps16, Mup10, Mup18, Mup19, Myo1f, Myo6, Ncmap, Ndnf, Nebl, Nkain1, Nmnat3,
Nod2, Nox4, Npr2, Nr2c1, Nrp2, Nudt16, Obox4-ps2, Opcml, Or51ab3, Osbp2, P2rx7, Parn, Parp4, Pclo, Phf24, Phkg1, Pibf1, Pigr, Pkib, Pla2r1, Plcxd3, Plekhb1, Plppr5, Plscr2, Plxdc1,
Prkca, Prkn, Pspc1, Ptpre, Rabgap1l, Raet1e, Rai2, Ralgapa2, Rasa4, Rasgrf2, Rbm5, Rbms1, Rdh16, Rfx4, Rnf170, RP23-385G14.1, RP23-417L14.6, Rslcan18, Rsph4a, Serpinb8, Setbp1, Shprh, Sik2, Skint8, Slc22a30,
Slc23a2, Slc60a2b, Slc6a20b, Snapc3, Sorl1, Spmip4, Srgap3, Ssbp2, Ssxb16, St3gal6, St6galnac3, St8sia3, Sult3a1, Sun3, Sytl1, Taf1a, TAZ, Tbc1d23, Tfap2c, Tiam2, Tm4sf1, Tnik, Tox, Trim12c, Trim24,
Trmo, Trmt13, Ttc6, Ttc8, Ugt1a9, Ugt3a1, Uimc1, Unc93a, Wdr31, Zap70, Zcchc7, Zfp263, Zfp28, Zfp354a, Zfp354b, Zfp369, Zfp438, Zfp566, Zfp658, Zfp780b, Zfp809, Zfp872, Zkscan7, Zrsr2-ps1, Zscan26
